# Lypressin

Organism: Homo sapiens
Source: Enrichr library LINCS L1000 Chem Pert Consensus Sigs
Set type: genes differentially expressed after treatment with a drug or compound
Resource: https://maayanlab.cloud/sigcom-lincs/#/Download

Up-regulated or higher (247):
ADM, VPS28, GRB7, RPL39L, EXT2, HEY2, MYBL1, NDRG1, DUSP4, TIMM9, RGCC, POLG2, MX1, DIP2C, NOP56, SAMD4A, PNP, TNFAIP6, FZD6, B4GALT6, ACTN1, GBP1, CSGALNACT2, CCDC86, CD59,
CD96, TRAF5, RBMS1, GLS, IER3, MFNG, AHNAK2, MMP9, NES, HS2ST1, SOX10, TSKU, DEGS1, FGF13, PDE4B, CXCL1, TGFBR2, KRT23, CLIC4, GTF2H5, CYP27B1, A2M, GPNMB, KRT17, MAF,
STON1, HOXB7, PDLIM4, SFRP1, SSPN, PRNP, CD36, LTF, THAP12, CASP2, PAM, FHL1, CTSZ, PLCL2, NPIPB3, SYNM, PRKCB, PKP1, CXCL14, SLC2A1, GALNT6, PPP1R1A, DCT, ENPEP, CNN3,
BCL2A1, TNC, NELL2, SIRPA, BTBD3, RRP12, TGFA, NPTX1, AP3M2, GCH1, HLA-DRB1, LGALS3BP, OAS2, MCAM, ANK2, TYRP1, CCN3, ELK3, POSTN, HERC5, RAMP1, ZDHHC6, EREG, CSRP2, IL17RB,
FASTKD5, FRMD4B, NRP2, PNO1, ERG, ID4, CDCA4, GSN, HLA-DPA1, GINS1, NFIB, RCAN1, MMP7, DLST, RSAD2, GREM1, QPCT, IFI44, ADGRG2, HLA-F, PTGER3, IFI27, ESM1, FGL2, TAGLN2,
PLN, TGFBR3, ATP6V1D, ASPH, TMEM47, IFI6, CKLF, DDX21, AZGP1, SCGB2A2, P2RX5, AKAP12, PLSCR3, SORBS2, HES1, MGP, IARS2, IGFBP5, HOXC6, COL15A1, CCN1, AP1S2, POLR1C, STK17A, CRIP2,
OSTM1, CKS1B, AMD1, PROM1, TRMT11, FLNA, NAV2, SLC29A1, EMP1, CD200, PCP4, S100P, ANXA10, ITGA6, TUBB2B, TRIM2, HDAC9, ADGRE5, IFIT1, CEACAM1, OAS3, RAB5C, PCNA, UBE2C, ELOC,
IGLL1, MFAP5, PDE9A, HOXB6, UPP1, POLR2I, PLAAT3, SNRPB2, PFDN2, PFKFB3, IGFBP3, FABP5, FXYD5, ANXA1, KLHL21, ROPN1B, RRS1, MYC, FUBP1, BHLHE41, OSBPL10, CAV1, IFI44L, ENDOD1, PCOLCE2,
PFKP, TMEM223, ARL6IP5, MFAP3L, FAR2, HLA-C, JAG1, LY6E, FABP7, TMEM158, CTSV, MAN1A1, RNF125, CXADR, SCRG1, TUBB2A, SDC2, EIF2S3, CDC20, TLE1, MME, CD52, IL1RAP, CD44, CALD1,
CSGALNACT1, IVNS1ABP, WWTR1, PLAT, CXCL9, PARP2, BMP2, NRN1, HLA-B, ANGPTL4, SOX4, ENAH, TMX4, PMEPA1, POLR2K, KRT7, LPAR6, FRZB, CRABP1, SLC7A5, ARHGAP29, KRT14

Down-regulated or lower (248):
FMO3, CST2, RHOB, RNF130, DACH1, CAST, TNNT1, KRT13, SERPINA1, QPRT, HMGCS2, CFB, OXA1L, ABHD4, FABP1, ERBB4, HNMT, FXYD3, ANG, SCYL3, CBS, ELL2, SLC34A2, CTH, CLU,
PDGFD, APOC3, FOXA1, FGA, PNOC, HBB, TRIM24, MEIS1, HSD17B4, INTS6, GPRC5A, NAT1, FBLN1, NSDHL, UBXN4, TNFRSF17, SC5D, TSC22D1, SQSTM1, ORM1, TYMP, BAZ1B, SFRP4, SLC26A2, EPHX1,
MYH14, MECOM, INSIG1, DEFB1, AK1, STYXL1, HSPA1A, LRBA, HPX, CYP4B1, FMO5, APOC2, APPBP2, KIF14, GAS6, EXPH5, ADIPOR2, TOX3, PBX3, ZCCHC24, CFTR, AMBP, DCN, TPSAB1, MTUS1,
VTN, PLAC8, AASDHPPT, SLC2A10, RAB13, TXNDC9, SLC38A1, FZD2, NUP85, PTPRD, TNFSF10, RNASE1, GLUL, CNOT4, BAZ2B, LAPTM4B, ZKSCAN1, MT1E, UBE4B, LBP, SYNGR3, CLCA1, TACC2, S100A9, BIK,
EIF5, TCTA, BIN1, ASL, EPHB2, ABHD3, IKZF1, SPINK4, PAXIP1, CPB2, VAMP8, ZW10, CTNND1, FKBP11, ZCCHC14, UBE3C, DHCR24, ARHGAP44, ATP9A, SLC7A11, PSMB5, MID1IP1, BASP1, TBC1D9B, RPS5,
NAT2, COQ2, IDH1, JCHAIN, FCER1G, SLPI, SSR4, BAG3, ODAM, MZF1, IL17RA, USO1, AUTS2, FAF2, HAUS4, SLC12A8, CHD9, PPP1R10, MAGEA6, SCGB1A1, TFPI, ZSCAN31, CSF1R, AGT, HP,
IFITM3, OLR1, GHITM, IDH2, OLFM4, PAPSS2, PPL, CKB, GSTZ1, SCNN1A, UBE3B, IFI30, NBR1, BEX3, PILRB, HMGCS1, ZNF217, CD302, SFTPA2, PFKM, NR4A1, SETD5, FBXW2, GSE1, TDO2,
ZFPM2, MUC4, DLK1, BAD, HMOX1, SUOX, APOC1, P2RX4, ASS1, EFNA1, STAR, APOA1, PCSK6, SEC31A, S100A8, ZNF189, SLC22A4, AP2A2, TBC1D2, FASN, RHOBTB3, MS4A6A, COL5A1, SLC27A3, LCN2,
TTC38, TST, PLA2G2A, SLC18A2, AMACR, UGT2B17, KIAA0513, HSPA6, FGG, CAPG, TXNL1, CPA3, ARID4B, SCD, CADPS2, LSS, C1R, UQCC1, CRK, SERPINF1, RXYLT1, DNAJB1, STXBP2, TCF25, AGR2,
TLR7, ALDH2, NDUFS7, DNAJB6, NPEPL1, KRT19, RXRA, CRISPLD2, ADH5, SOWAHC, TPSB2, COG2, ASXL2, SEC24A, GPX2, SULT1A1, PER3, OBSL1, TP53I3, CDC42EP4, ALDH3A1, FIS1, DDX6
